CLOCK
Homo sapiens, ChEA3 benchmark signatures

Content: genes that change after knockdown of a transcription factor in a lymphoblastoid line

Genes (600):
ACTG1, ADAT3, ADNP, AFG2B, AGAP1, AGGF1, AHCYL2, AKTIP, ALAD, ALK, AMFR, ANAPC11, ANG, ANGPTL6, ANKRD40, ANKRD52, APPL1, ARCN1, ARFGAP2, ARHGAP21, ARHGEF18, ARHGEF40, ARL5A, ARMCX3, ARPC5L,
ASAP1, ASXL2, ATXN1, AURKAIP1, B3GALNT2, B4GALT3, B4GALT7, BAMBI, BAP1, BAZ1B, BCO1, BCOR, BEX4, BEX5, BHLHE22, BIRC6, BLOC1S4, BMF, BTBD6, BTG2, BUB3, BZW2, C12orf43, C19orf38, C21orf91,
C5, C9orf40, CALCOCO2, CALD1, CAPRIN2, CARD6, CAST, CBLL1, CC2D1A, CCDC134, CCDC71, CCP110, CCR2, CCS, CCT4, CCT5, CD320, CD81, CD9, CDC42SE2, CDC7, CDCA5, CDCA7, CDIN1, CDK5RAP3,
CDKL3, CEBPD, CENPI, CENPT, CEP72, CHD9, CHMP6, CHPT1, CLCN3, CLIP2, CLK4, CNOT8, CNPY3, COA3, COG7, COPB2, COPZ1, COQ10B, COQ8A, CORO1B, CPTP, CRLS1, CRYL1, CXCL10, CXXC1,
CYB561D2, CYB5A, CYB5R4, CYCSP52, DAPK3, DAXX, DDHD1, DDIT4L, DDX54, DHODH, DHPS, DHRS11, DHRS4L1, DHRS9, DHX36, DHX9, DIPK1A, DLD, DLGAP4, DMXL1, DNAJB9, DNAJC1, DNAJC14, DNASE1L1, DNMT1,
DPF2, DPM3, DPP4, DPP7, DRC9, DSCC1, DTYMK, DVL2, DVL3, DYNLT1, EAF1, ECSIT, EDEM2, EEF1A2, EFCAB14, EFR3A, EGR1, EGR3, EIF2B5, EIF4A3, EIF4E2, EIF4EBP2, ELK4, ELP5, EMC6,
EMC7, ENPP4, ENTREP3, EP400, ERCC1, ERCC6L, ETFB, ETS1, ETV5, EXOC3, EXOC5, EXOSC6, F2R, FAABTP, FAAH2, FADD, FAM107B, FAM133B, FAM161A, FAM53C, FBXO10, FBXO5, FBXW7, FCGR2B, FCMR,
FDFT1, FEM1C, FEZ1, FEZ2, FGF18, FHIP1B, FICD, FKBP3, FLNA, FLVCR1-DT, FOS, FOXO4, FXR2, G6PD, GABARAPL1, GAL3ST4, GALE, GAP43, GAR1, GATAD2B, GATM, GDF11, GIMAP8, GLCCI1, GLYCTK,
GMPPA, GPATCH4, GPER1, GPRC5C, GPSM3, GPT2, GRAP, GRPEL1, GTF2H5, GUCD1, GZMH, HAPLN3, HARS1, HCFC1, HEBP1, HECTD1, HINFP, HLA-DOA, HNRNPA0, HNRNPA2B1, HNRNPUL2, HPCAL1, HSD17B7P2, HSP90B1, HSPA4,
HYCC2, IARS2, ICAM1, ICOS, IDS, IFI44L, IL11RA, IL4I1, ILF3, INO80E, INPP4B, INTS1, IPO13, IQCK, IRF2, IRX6, ITGA9, ITIH5, ITPK1, ITPKC, IVD, JAG1, JMJD8, KARS1, KAT6A,
KAZALD1, KIAA1671, KLF2, LAG3, LAMP3, LARP4B, LAX1, LCK, LCN1, LGALS3BP, LINC02275, LINC03040, LMF2, LOC93622, LRRC20, LRRC40, LY6E, LYLDT1, LYSMD1, LZIC, MAGED2, MAML2, MAN1A2, MAP3K11, MAP3K4,
MAP4K5, MAPK12, MBTPS1, MCMBP, MCRIP2, MCU, MDFIC, MEF2A, METTL23, MFAP1, MGRN1, MIB2, MILIP, MIR1228, MIR129-2, MIR155HG, MIR22HG, MIR599, MON1B, MPC2, MPLKIP, MRFAP1, MRI1, MRPL11, MRPS18A,
MRPS2, MRPS22, MT1G, MTR, MTRFR, MTTP, MUC6, MVB12A, MZT1, N4BP2L1, NAA60, NAP1L1, NAXE, NCEH1, NCF2, NCF4, NCK1, NCOA3, NCOR2, NDRG4, NDUFB5, NECAP2, NFX1, NIF3L1, NLRP2,
NLRP7, NME3, NMT1, NONO, NOTCH1, NQO1, NRK, NT5DC3, NTAN1, NTHL1, NUCKS1, OAS3, OSBPL3, P2RY10, PA2G4, PARG, PAXIP1, PBX4, PDIA3P1, PEG10, PELI1, PFDN2, PGM2, PHF12, PHF14,
PHF21A, PHKB, PHLDA1, PHTF1, PI4K2B, PIAS1, PIAS4, PIM1, PINK1, PIP5K1C, PIPSL, PITPNA, PLA1A, PLA2G4C, PLCB2, PLEKHA8P1, PLEKHO2, PLPPR5, PMPCA, PNISR, PNKD, PNMA1, PNPLA2, POLB, POLE2,
POLE4, POLR2A, POLR2E, POU2F2, PPP1CB, PPP2R1A, PPP2R2A, PPP3CC, PRAG1, PREB, PRNP, PSD4, PSORS1C1, PTCH1, PTMS, PTS, PTTG3P, QRICH1, RAB23, RAB29, RAB35, RAB37, RAB3IP, RAB8A, RABL3,
RAD9A, RASSF1, RBBP7, RBM27, RBP1, RCC2, RERE, RFC3, RGS2, RIC8B, RIMS2, RIPK4, RMDN1, RNF103, RNF121, RNF123, RNF138, RNF157, RNF38, RNF5P1, RPAP2, RPL18, RRAGB, RRAGD, RRP7A,
RTTN, RUBCN, RUMY1, S100A6, SACS, SCIN, SCYL1, SDC1, SDE2, SEC16A, SERINC1, SERP1, SERPINE2, SERPINH1, SF1, SFXN1, SH3PXD2A, SHISA5, SHLD1, SHOC2, SHQ1, SIK3, SLAMF6, SLC19A2, SLC1A4,
SLC25A15, SLC25A28, SLC25A3, SLC25A44, SLC25A45, SLC26A6, SLC30A3, SLC35B2, SLC35F2, SLC36A1, SLC38A1, SLC39A10, SLC39A11, SLC39A7, SLC44A2, SLC46A3, SLC61A1, SLC75A1, SLC7A6, SLC9A3-OT1, SLC9A7, SLFN13, SMAD3, SMIM19, SNORA50C,
SORD, SP3, SPATA2, SPRED1, SREBF2, SRP54, SRPRA, SRPRB, SRRM2, SRSF11, SSH2, SSTR2, ST6GAL1, ST7, STAT3, STK10, STK33, SUB1, SUMF1, SUPT6H, SUSD5, SYNPO2L, SYT11, SYTL2, SZRD1,
TAF12, TAF5L, TAFA4, TC2N, TEDC2, TERF2IP, TEX261, TFAM, TGM2, TIAL1, TIPARP, TLCD1, TLK1, TM2D2, TMBIM4, TMEM144, TMEM145, TMEM237, TMEM9, TMOD1, TMPRSS3, TMT1A, TNC, TOR1B, TPK1,
TPP1, TPRG1L, TRAF1, TRAK2, TRIM11, TRIM47, TRIM69, TRIP11, TRMT13, TRRAP, TSPAN31, TSR3, TTC32, TUBB2B, TXNDC11, TXNDC12, UBALD2, UBE2E2, UBE2G1, UBE2V1, UBE4A, UBXN2B, UCHL5, UFD1, UGT2B7,
UNK, URM1, USF2, USP1, USP46, USP6NL, VAMP3, VAV1, VCAM1, VPS51, WDR26, WDR53, WDR81, WDR89, WFDC2, WNT5B, XPNPEP1, XRCC3, YAE1, YDJC, YIPF6, YTHDC2, ZBTB11, ZCRB1, ZCWPW1,
ZDHHC16, ZFP1, ZFP82, ZFYVE26, ZIK1, ZMYM3, ZNF189, ZNF197, ZNF22, ZNF232, ZNF252P, ZNF256, ZNF260, ZNF263, ZNF283, ZNF304, ZNF324, ZNF333, ZNF583, ZNF674, ZNF680, ZNF83, ZNF841, ZNF845, ZSCAN21
